CPC008 HT29 6H-2-chloro-7-methoxyphenothiazine-10.0
Homo sapiens, Enrichr library LINCS L1000 Chem Pert

Set type: genes differentially expressed after treatment with a drug or compound
Resource: https://clue.io/

Up-regulated or higher (11):
HLF, HEBP1, ABCE1, CREB3L1, APBB2, CSNK1G1, ABHD2, GPATCH8, GRID2, CBLL1, AOX1

Down-regulated or lower (12):
AMDHD2, CAPN9, IL22RA1, LSM14A, NOS3, NPM1, NRP1, NRXN2, OR10J1, PLEKHH3, RTN3, ZNF821
